# BRD-K74116035

Organism: Homo sapiens
Source: Harmonizome dataset LINCS L1000 CMAP Chemical Perturbation Consensus Signatures
Set type: small molecule perturbation
Association: gene-small molecule associations by differential expression of gene following small molecule perturbation
Measurement: gene expression by L1000 assay

Increased expression (283):
BAHCC1, CPNE1, GPR157, CSPP1, P2RX1, AGTR2, LHPP, CCND1, DCAF13, PTPN1, INSR, SLCO1A2, MTUS2, RBM41, HTR1E, SLC44A1, NPRL2, VAV3, TTBK2, PLA2G1B, UNC13A, CACNA1D, ELAVL3, KPNA1, FRMPD4,
NUFIP1, RAB3GAP1, DMD, CYP11B2, LDB1, ZNF506, VPREB1, NFAT5, RPL38, NLRP3, ERBB4, DLGAP2, PID1, CTNNBL1, DENND3, RSAD2, LDLRAD4, RUFY3, SEC14L5, CNOT7, KAT6B, ARID3A, VPS35, PPP1R9A, JUP,
ACVR2B, SMG7, TYW2, CELA2B, BCAS1, CHD4, KIF3B, RPP38, ECSIT, MYT1L, PTPRN, WSB1, FRY, KCND3, ZNF444, TRIM52, SLC38A10, RBM12B, SCGB1D2, SEMA6A, ZC3H4, LAS1L, ABCB1, GPR6, XAF1,
GUCY1A1, NDUFAF7, LARP4B, MYO7B, DHX35, CAMK2G, KLF13, PNLIPRP2, NCOA3, KIAA0319, CCDC81, METTL2B, PEX14, CMAHP, POLRMT, PLIN3, TSR3, INTS11, ATP2A3, MACROH2A1, SQOR, CILP, TRPV6, DPEP1, MAN2A2,
RPH3A, PLCB4, KLHL9, GFM1, MIS18BP1, SHC3, VAMP1, RALGPS1, CNKSR2, NR3C2, RYBP, SNAP91, RIMBP2, SHFL, MFHAS1, MRPL4, TSPOAP1, TMEM212, PTPRN2, TBC1D9B, GLA, MAP2K2, CUL5, UBE2O, ASIC1,
C8orf44, SP4, TMCC2, CHD2, ZEB2, DHRS2, CD101, DNAJC16, SCAI, GNL3L, LDB3, SLC25A37, THOP1, ITGA8, SMG1, CTRL, LTK, ZBTB7A, SMG8, SPTA1, PPP1R10, POLG, SCGN, DYNC2LI1, OLA1,
SERPINI2, FOXO3, STAU1, SIGLEC15, C2CD2L, PDS5B, EPB41L1, REEP4, CDK5R2, CTDP1, SIRPB1, HOOK1, SLC18A1, CEP350, PTGDR2, TULP3, SYT11, FCHO1, CES3, SCGB2A2, KCNB1, CBFA2T3, ZNF224, FAM174B, H1-0,
ZNF493, STRADA, INHBC, DNMT3B, YARS2, GOLGA1, PTCD1, MPP1, LINC00474, PPFIBP1, TELO2, TRIM66, AP3B2, SYCP1, LEPROT, TNRC6B, PDGFRB, MOGAT2, HUNK, PA2G4, TLR5, KCNJ6, CHN2, MMP28, OR7A5,
ADGRE3, RAVER2, EGLN2, LRP6, NUP133, TERF2, SLC25A12, PPFIBP2, TIAM2, TAF1D, E2F4, STAP2, ADAMTS5, DIPK1A, SETD6, PDE4A, WIPF2, POLR3B, KIF1A, ADGRE2, MEGF9, LRRK1, TMCC1, ZNF281, VEZT,
KIAA0319L, AAK1, HMGXB3, CDK5RAP1, ADCYAP1, KXD1, STXBP2, MCM4, S100A14, UBA52, SLC4A8, ACE2, KCNJ8, FBXW7, GATA2, CDH4, PTPRT, PCLO, FTSJ3, ZBTB43, CBX7, ADAMTSL3, TAS2R4, LIMK2, FOXJ2,
LZTR1, ANKRD10, ANKRD11, CCNF, MYO9A, ZNF3, PAK3, CDC42EP3, TCL6, POU4F2, COX11, TMEM63A, KCNAB1, STARD13, PIN4, OR1F1, H2AX, CELF1, CTAGE1, USB1, POLH, TMEM164, IQCC, PCTP, TAF5L,
IGSF9B, SYN3, CFAP44, FABP2, DALRD3, GNB5, RAB15, IFNA4

Decreased expression (246):
FEZ1, RAMP2, ASCC3, FYN, SRGN, CRCT1, PCDHGA3, KCTD12, DUSP14, HADHA, GRHPR, NDFIP1, UBE2L6, KLK13, EFNB3, PEX19, ADAMTS2, C1QL1, MYH6, HLA-C, COL13A1, CCDC70, CRYAB, STXBP1, RAP1B,
RSPH6A, ITGA10, HTATIP2, GPD1, SCRG1, SNRNP27, TBL2, MMP10, GPX3, MDFIC, MTHFR, ECH1, CDK5R1, CNN3, HOXA2, RIT1, CRNN, GSN, EMP1, IL6ST, PPP1R2, FZD9, FZD8, ADAM15, PRRX2,
NCBP2, COQ3, ST8SIA2, PXDC1, HBE1, PGAP6, FGF6, ARSD, CTNS, PAK2, IL17RC, SDHC, ATF6B, MYL12A, RNF5, MRPS10, TNNI3, HERC2P3, MIA, GPR68, GSTT1, PHKG1, OR10C1, S100A4, TUBB2B,
SH3BGR, CIDEC, PDCD2, ETNK2, CRTAP, DXO, FCMR, ACAN, TGM3, KAZALD1, NEUROG2, NRAS, ALX1, FBXL5, CIDEA, PSMB9, TCP11L1, SPANXD, GFRA2, PDE7B, NFATC4, SOX5, RHCG, CITED1, ENOSF1,
MPDZ, DNALI1, KLHDC2, BEX3, MICA, BFSP1, HLA-B, COL4A2, SSBP2, RPL3L, MTSS1, CHRNA9, C22orf31, TAB2, SLC25A24, QKI, MAP2K6, NAA11, CEMIP2, TNFAIP1, LTB, TRAF4, RTCA, PDPN, THBS3,
CD3G, TMEFF1, RARG, AGT, CDX4, P3H2, DNASE2, MDK, CLEC3B, TIMM22, LIF, IL17B, ACE, ARHGEF5, SLC13A2, OLFML3, TIPARP, NTN1, MAL, PFKFB1, CALML3, KIF2A, OMP, IGFBP3, IRGC,
IFI16, AP1S2, BEX4, SLC25A20, CREM, ANTXR1, CRY1, GZMM, HLA-DMA, KLK14, NMRK1, RRP15, KLHL12, HDAC1, LAMB1, DLL3, GALR2, BCL7B, PCDHA5, EIF2B1, RASA3, TMEM74B, SLC35A3, ATP9B, CHMP3,
TBX1, RASIP1, GOLM1, PRAF2, CACNA1F, PXN, PCOLCE, WWTR1, NCSTN, COTL1, CRYL1, AMELY, DLX5, ARHGEF11, PTPRZ1, ASAP3, TMED5, PHF11, MAP3K10, FBXW10B, BACE2, PCDHGA9, CNBP, PREP, COL11A2,
HIPK1, TBXAS1, CD36, LDHA, TSPAN3, IL32, MAF, PTPN2, ELOVL6, ABCD3, FGF18, DSTN, TEF, GAST, SAGE1, ACTR3, SOX14, PPP2R5A, COL4A1, ELOVL4, ABHD6, TMEM208, HLA-G, RAB7A, SHMT1,
LIPF, PPAT, GRIN2D, GH1, SELENOF, GNPDA1, LCN1, KANSL3, PCDHGA1, ZNF215, UFM1, CD3D, MICB, PRDM13, EPHB3, ALX4, TM2D1, SNRPB2, BMAL1, UAP1, PAX1
